Set: Overall Crym Overexpressed Lncap GSE101525 1
Species: Homo sapiens
Database: Enrichr library RNAseq Automatic GEO Signatures Human
Study: GSE101525
Set type: genes differentially expressed between conditions of a GEO RNA-seq study

Up-regulated or higher (250):
ABCA1 ACKR3 ACP3 ADGRG6 ADRA2A AFF1 AHNAK AIDA ALCAM AMACR ANK3 ANKRD16 AP000769.1 APP ARHGAP32 ARHGEF38 ARL6IP5 ARNT2 ARRDC3 ARSD ATP2B1 ATP8A1 ATP8B2 ATP9A BARD1
BCAM BCL9 BICD1 BLOC1S6 BMF BP-21264C1.1 BTG2 BX004987.1 C1QTNF3 C1QTNF6 CACNA1D CAPRIN2 CBFA2T2 CCDC93 CCNG2 CCNI CCNL2 CD24 CERS4 CFAP69 CFAP70 CHD6 CITED2 CLK1 CLSTN3
CNKSR3 COL5A2 CRYM CSMD1 CTTNBP2NL DDAH2 DDC DGKH DHRS7 DIP2A DSEL DSP ECHDC2 EHBP1L1 ELAPOR1 ENPP5 EPHA7 EPHX1 EVL EXPH5 FAM111A FAM13A FAM13B FAM184B FAM231D
FAR2P1 FAR2P2 FARP1 FBXL17 FBXO2 FBXO32 FOXO3 GASK1B GNPTAB GOLPH3L GPNMB GRB10 GUCY1A1 GUSBP1 GUSBP2 H1-2 H2AC6 H2BC18 H2BC21 H3C6 H4C15 HECTD2 HMGCS2 HMGN2P46 IGSF9
INKA2 IRF6 KALRN KDM5B KDM6A KIAA1328 KIF3C LASP1 LRP1 LUZP2 MAGI3 MAN1A1 MANBA MANEA MAOA MAP1B MAP3K12 MARCKSL1 MAST4 MCL1 MDK MEX3A MIA3 MICAL1 MID1
MIPEP MMP16 MTHFR MXD4 MYH10 MYO6 NAIP NAPEPLD NAV1 NCOA1 NETO1 NFAT5 NFKB1 NIPSNAP3A NOS3 NRIP1 NRP1 NUCB2 OBSCN OCLN OPRK1 OR51E1 OSR2 PBX1 PBXIP1
PCDH11Y PHF12 PIK3CD PIK3R1 PIK3R3 PITX1 PKIB PLA2G2A PLEKHB1 PLEKHH1 PMS2 POTEI PPFIA2 PPM1H PPP2R2A PRKACB PRKD1 PRR36 PRUNE2 PTPRR PYROXD2 RAMP1 REPS2 RERE RETREG1
RFX3 RIMS1 RIPOR2 RP11-1023L17.1 RP11-1081M5.3 RP11-124L9.2 RP11-1415C14.3 RP11-497H16.5 RP11-848G14.5 RP11-98J23.2 SALL2 SBF2 SELENBP1 SEMA6A SESN1 SESN3 SFTPA2 SGMS1 SHC2 SHTN1 SLC12A2 SLC12A6 SLC30A4 SLC35E2B SLC38A9
SLC44A1 SLC44A4 SLIT1 SPATA20 SPTAN1 SPTLC3 SRGAP3 ST13 STEAP2 STK3 SUSD6 SYT4 SYTL2 TARS3 THRB TIMP2 TJP1 TLL1 TMC4 TMEFF2 TMEM144 TMEM59L TMSB10 TMSB4X TNFRSF19
TOX3 TP53INP1 TRIM68 TRPS1 TSC22D1 TUBA1A TULP4 UGT2B11 UGT2B15 UGT2B17 USP11 USP54 VGLL4 VIM VPS13B VSTM2L VWA2 WLS ZBTB43 ZFHX3 ZFP36L1 ZKSCAN1 ZMAT1 ZNF117 ZNF827

Down-regulated or lower (250):
AADAT, ABCC1, ABCC4, ABHD2, ACLY, ACSL1, ACSL3, ACTB, ACTR3, ADCK2, ADRB2, AK4, ALKBH5, ANK1, ANKH, ANKRD37, ANLN, ARSG, ATAD2, AURKB, B4GALT1, BCKDK, BHLHE40, BIRC5, BLVRB,
BRI3BP, BTG1, C19orf48P, C1orf21, CAP2, CARS1, CDC6, CDCA5, CDYL2, CENPN, CENPU, CHRNA2, CKB, CKMT1A, CKMT1B, CKS1B, CLDN7, CLGN, CMC2, CNN2, CROT, CYB561, CYC1, DCXR, DDIAS,
DDIT4, DEGS1, DEPDC1, DHCR24, DHFR, DHRS3, DNMT1, DTL, DUSP4, E2F1, EFNB2, EGLN1, EIF4EBP1, ELOVL5, ENDOD1, ENO1, FADS1, FADS2, FAM174B, FAM234B, FAM43A, FAM8A1, FANCI, FASN, FDFT1,
FDPS, FEN1, FHDC1, FKBP5, FLYWCH2, FN1, FOXN4, GARS1, GBE1, GDF15, GGT1, GNB4, GPCPD1, GPR158, GPT2, GRHL2, GRIN1, GRK2, H2AZ1, HACD2, HEG1, HGD, HK1, HK2, HMGB2,
HOMER2, HRNR, IDH1, IDI1, IGF1R, IMPA2, INSIG1, ISOC2, JDP2, KCNMA1, KCTD5, KIF22, KLF13, KLK2, KLK3, KPNA2, LCP1, LDHA, LDHAP4, LEO1, LETM1, LGALS8, LIMCH1, LONP1, LRRC8D,
LSM4, MAB21L4, MALT1, MAPK6, MBOAT2, MCM2, MCM3, MCM4, MCM7, MDC1, ME1, MELK, MFHAS1, MGLL, MKNK2, MMD, MPC2, MTCH2, MTFP1, MTHFD2, MTOR, MYBL2, NCAPG2, NCAPH, NHERF1,
NKX3-1, OGFRL1, OTULIN, PARP1, PCK2, PCNA, PDE9A, PDK1, PDLIM5, PDXP, PEBP1, PFKFB3, PFKFB4, PFKP, PGAM1, PGK1, PGP, PHKA1, PITPNA, PKP4, PLCXD1, PMEPA1, PNKD, POFUT4, POLQ,
PPARD, PRC1, PRSS27, PSMD13, PSMD8, PTPRJ, RAB12, RAC3, RANGAP1, RASSF3, RBM24, REEP4, RFC3, RNASEH2A, RP11-326A19.5, RP11-61N20.3, RRM1, RRM2, RUVBL1, S1PR3, SAP30, SAPCD2, SCARB1, SCD, SECTM1,
SELENOW, SEMA3C, SERINC2, SETD3, SHCBP1, SHMT2, SLC12A7, SLC16A6, SLC1A5, SLC25A33, SLC25A37, SLC25A5, SLC2A1, SLC31A1, SLC43A1, SMC1A, SMC4, SOCS2, SORD, SORD2P, SPDEF, ST3GAL4, STC1, STK39, STON1,
TAGLN2, TAOK3, TCF19, TEDC1, TIMELESS, TK1, TMPO, TMPRSS2, TNS4, TP53INP2, TPD52, TRGC1, TRMT11, TRPM8, TUBA1B, TUBA1C, TUBG1, TYMS, UAP1, UHRF1, VMP1, WDR1, WSB2, WWC1, ZNF511
